Gene set: LJP005 BT20 24H-NVP-AUY922-0.12
Species: Homo sapiens
Database: Enrichr library LINCS L1000 Chem Pert
Set type: genes differentially expressed after treatment with a drug or compound
Resource: https://clue.io/

Up-regulated or higher (50):
HSPA8 TPD52L2 FMO2 SERPINA5 GREB1 GDPD5 BAG3 CELF2 GPNMB CD163 HSPA1A APOD ELOVL5 CXCL9 APOA1 GCH1 MS4A1 CA12 GLUL LEF1 TCF4 MME JMJD6 HSPD1 C1QA
CCND2 CST3 CPD DHDDS GNE C1QB IGHM B3GNT1 MAOA AURKA SPRY1 TSC22D3 SELENOP LAPTM5 CDK19 EPHA4 ENPP2 HCLS1 AUTS2 LAMC1 MOXD1 PTN AREL1 ADH1B CORO1A

Down-regulated or lower (52):
ABCC3, ACD, AMIGO2, ANPEP, ANXA4, CAPN2, CD55, CD9, CDC45, COL10A1, CYP1B1, DCTPP1, DHFR, DSP, FLNA, FOSL1, GADD45A, GALE, HES1, HMOX1, IER3, IL17RB, INHBA, LIMCH1, LMNA,
MMP19, MYC, NAE1, NIT1, NQO2, NRIP1, OAT, PDGFRA, PHLDA1, PLAU, PLCB3, PLS3, POLE2, PSPH, PTGER2, RAI14, S100A2, SDC1, SERPINB6, SERPINE2, SFN, SLC5A6, THBS1, TM4SF1, TMEM158,
VCAN, VEGFA
